Organism: Mus musculus
Source: BioGRID ORCS
Library: Mouse Tumor Suppressor Gene (TSG) targeted library (Elledge, 2021) (CRISPRn, knockout, Cas9)
Format: in vivo, positive and negative selection
Genes scored: 472
Analysis: EdgeR
Hit criterion: Score.3 (FDR) < 0.1
Study: Martin TD (2021), PMID 34529489

Hits (21):
- Naa25 (N(alpha)-acetyltransferase 25, NatB auxiliary subunit): Log2FC -7.67
- Kmt2a (lysine (K)-specific methyltransferase 2A): Log2FC -5.68
- Prpf40a (pre-mRNA processing factor 40A): Log2FC -4.4
- Prkra (protein kinase, interferon inducible double stranded RNA dependent activator): Log2FC -2.25
- Dnm1l (dynamin 1-like): Log2FC -2.09
- Suz12 (SUZ12 polycomb repressive complex 2 subunit): Log2FC -1.77
- Fas (Fas cell surface death receptor): Log2FC 2.51
- Cic (capicua transcriptional repressor): Log2FC 3.28
- Runx1 (runt related transcription factor 1): Log2FC 3.35
- Traf3 (TNF receptor-associated factor 3): Log2FC 3.69
- Pbrm1 (polybromo 1): Log2FC 4.3
- Kirrel1 (kirre like nephrin family adhesion molecule 1): Log2FC 4.72
- Rbm10 (RNA binding motif protein 10): Log2FC 4.91
- Cdkn2a (cyclin dependent kinase inhibitor 2A): Log2FC 5.1
- Cbfb (core binding factor beta): Log2FC 5.11
- Id3 (inhibitor of DNA binding 3): Log2FC 5.38
- Arid2 (AT-rich interaction domain 2): Log2FC 5.77
- B2m (beta-2 microglobulin): Log2FC 5.81
- Pten (phosphatase and tensin homolog): Log2FC 6.04
- Rasa1 (RAS p21 protein activator 1): Log2FC 7.13
- Nf2 (neurofibromin 2): Log2FC 9.34

Screen: Tumor cell survival in 185-3 MPNST
Hit genes with a significant positive log2fc are enriched in a tumor population grown in WT (immunocompetent) hosts upon KO.|Hit genes with a significant negative log2fc are depleted in a tumor population grown in WT (immunocompetent) hosts upon KO.
Cells: 185-3 MPNST (Malignant Peripheral Nerve Sheath Tumor (MPNST) cancer cell)
Setup: Implantation to Mouse Model
Phenotype: tumorigenicity
